Gene list: FAM222B
Species: Homo sapiens
Database: Harmonizome dataset CM4AI KOLF21J CRISPRi Gene Perturbation Atlas
Description: family with sequence similarity 222, member B.  (NCBI Entrez Gene Database, 55731)
Set type: gene perturbation
Association: gene-gene perturbation associations by differential expression of gene A following perturbation of gene B
Measurement: gene expression by RNA-seq

Increased expression (244):
C2orf78, ARHGEF38, PGR, GLP2R, TP63, ADGRF1, ZNF524, SCEL, SPINK6, MYH6, PRIMA1, SLC2A7, BTN1A1, MYBPC1, EPCIP, NYX, MYOM3, BPIFC, PTGER2, TDRD9, SLC6A2, IGFL3, OR8A1, SLC22A11, ZNF98,
CD1C, PPARGC1B, XAF1, FABP9, INHBB, TMPRSS11F, KMT2D, TMEM212, SACK1A, ADGRE1, GJA3, PLVAP, C8orf48, ZNF662, DIRAS3, TNFSF10, MFAP5, COA7, BIRC7, POSTN, CA9, ADAMTSL2, NOTUM, GMFG, SSTR3,
SCNN1G, TM4SF1, SOX18, LRRC14B, ALCAM, SGPP2, UCP1, PAX2, PAX3, XCL1, ASB12, TMEM71, HSFX3, CCDC198, CCDC9B, PHF24, DEFB108B, SPATS1, GBP4, TAS2R60, CACNA1S, RCVRN, MTF2, STMN4, RTL9,
PCARE, FAM240A, ADAMTSL4-AS2, LOC124903372, SRARP, H3C13, ACP7, TRIM75, IHO1, ACP4, CCDC197, MPIG6B, FMOD, SMPX, SAA1, C2CD5, PIWIL1, SLC22A25, OR51B5, IRF5, PTPRB, ZNF436, CPED1, TBX22, TBX21,
VCX3B, VCX3A, MYPN, FCMR, OR52E5, MAGIX, UGT2B4, KCND3, HTR3E, ABCA8, PTK2B, DLK1, SAMD11, RAET1G, TCP11, PRR15L, EXTL1, ZNF541, POF1B, EFCAB3, OTC, SYNE3, AQP6, CYP2A6, CYP1A2,
DUOX2, EDN3, MRLN, MR1, TMIGD2, ANKRD62, FOSB, ZMYND15, PLA2G4E, PCDHGB4, NACA2, KCNK9, ZNF132, GAGE10, CALHM1, F2RL3, TPSB2, PSG8, MOG, NKX6-3, C1orf105, LAMB4, WNT10B, CXorf49C, MAP1A,
TEX29, ADRA2A, DLX3, SMIM10, EPHA3, MAB21L2, FIBIN, DRD2, CHI3L2, COL17A1, MRPL14, CNTD1, EGR2, SVOP, SLC17A8, GOLGA8M, ALOX15B, MEIG1, GREM1, BMP3, PGM5, SPACA5, CDCP2, THEMIS, MS4A12,
ABCA4, TECTB, PMCH, IRX5, EFCC1, SNAI2, GPRASP1, SOST, WFDC13, OR5A1, ST18, SDK2, RGR, EPO, CARNS1, GALNT15, POTEJ, KCNJ15, MRC1, MMP20, AGBL1, MFN2, ATP6V0D2, ALX1, CD27,
DUSP29, SLC23A2, PVALEF, CHGB, MAFF, GATB, SRP68, TCAIM, EYA1, KIAA1328, CNOT6L, ANO6, NSG1, CASTOR2, H3C2, MRPL45, ALMS1, UTP6, HAUS4, RNF44, PEX7, PFKFB4, EIF4ENIF1, STC1, ATG16L2,
GFOD2, MSS51, ESYT2, MORC3, RCC1, GLRB, MAP3K14, MAP9, MYH9, TMEM87A, SLC35F6, SGSM1, HNRNPM, UCMA, NDUFV3, AP2A2, CSNK1G1, CHMP4C, SLC33A1

Decreased expression (104):
- BCL6B (BCL6B transcription repressor)
- CYP2J2 (cytochrome P450 family 2 subfamily J member 2)
- FLNC (filamin C)
- CCR10 (C-C motif chemokine receptor 10)
- RADX (RPA1 related single stranded DNA binding protein, X-linked)
- SYCE3 (synaptonemal complex central element protein 3)
- OR2F1 (olfactory receptor family 2 subfamily F member 1)
- ACMSD (aminocarboxymuconate semialdehyde decarboxylase)
- DRC3 (dynein regulatory complex subunit 3)
- PARD6G (par-6 family cell polarity regulator gamma)
- BTBD18 (BTB domain containing 18)
- TWIST2 (twist family bHLH transcription factor 2)
- LTC4S (leukotriene C4 synthase)
- HSBP1 (heat shock factor binding protein 1)
- TPT1 (tumor protein, translationally-controlled 1)
- MECP2 (methyl-CpG binding protein 2)
- SCG5 (secretogranin V)
- TMEM79 (transmembrane protein 79)
- NEK10 (NIMA related kinase 10)
- PEX12 (peroxisomal biogenesis factor 12)
- ING1 (inhibitor of growth family member 1)
- CCDC68 (coiled-coil domain containing 68)
- SLC9A9 (solute carrier family 9 member A9)
- ZDHHC13 (zDHHC palmitoyltransferase 13)
- ASCC1 (activating signal cointegrator 1 complex subunit 1)
- WDR54 (WD repeat domain 54)
- CC2D2B (coiled-coil and C2 domain containing 2B)
- TUBA1B (tubulin alpha 1b)
- CHST2 (carbohydrate sulfotransferase 2)
- H3-3A (H3.3 histone A)
- GRAMD2A (GRAM domain containing 2A)
- KRT19 (keratin 19)
- TNXB (tenascin XB)
- KYAT3 (kynurenine aminotransferase 3)
- NBR1 (NBR1 autophagy cargo receptor)
- COL21A1 (collagen type XXI alpha 1 chain)
- TMEM255B (transmembrane protein 255B)
- KCTD21 (potassium channel tetramerization domain containing 21)
- ZNF507 (zinc finger protein 507)
- TRAF1 (TNF receptor associated factor 1)
- ZNF624 (zinc finger protein 624)
- MRPL53 (mitochondrial ribosomal protein L53)
- CIAPIN1 (cytokine induced apoptosis inhibitor 1)
- TMEM139 (transmembrane protein 139)
- EPHA10 (EPH receptor A10)
- LTBP2 (latent transforming growth factor beta binding protein 2)
- CHADL (chondroadherin like)
- NXPE2 (neurexophilin and PC-esterase domain family member 2)
- GARS1 (glycyl-tRNA synthetase 1)
- ESR1 (estrogen receptor 1)
- ZC3H11C (zinc finger CCCH-type containing 11C)
- PTGER4 (prostaglandin E receptor 4)
- PITX3 (paired like homeodomain 3)
- TNFSF4 (TNF superfamily member 4)
- GALR3 (galanin receptor 3)
- MPL (MPL proto-oncogene, thrombopoietin receptor)
- CYP2C19 (cytochrome P450 family 2 subfamily C member 19)
- TMEM179 (transmembrane protein 179)
- NLRP6 (NLR family pyrin domain containing 6)
- ZDHHC11B (zDHHC palmitoyltransferase 11B (putative))
- MFSD6L (major facilitator superfamily domain containing 6 like)
- C16orf95 (chromosome 16 open reading frame 95)
- LRRC75A (leucine rich repeat containing 75A)
- MRPS23 (mitochondrial ribosomal protein S23)
- ALG1L2 (ALG1 chitobiosyldiphosphodolichol beta-mannosyltransferase like 2)
- PMVK (phosphomevalonate kinase)
- RPS16 (ribosomal protein S16)
- TRIM13 (tripartite motif containing 13)
- ADM2 (adrenomedullin 2)
- SLC6A11 (solute carrier family 6 member 11)
- FBXO22 (F-box protein 22)
- PGRMC2 (progesterone receptor membrane component 2)
- ADAM11 (ADAM metallopeptidase domain 11)
- RNPEPL1 (arginyl aminopeptidase like 1)
- ABCF1 (ATP binding cassette subfamily F member 1)
- IQCC (IQ motif containing C)
- MRPS10 (mitochondrial ribosomal protein S10)
- DPYS (dihydropyrimidinase)
- HNRNPA0 (heterogeneous nuclear ribonucleoprotein A0)
- MSL3 (MSL complex subunit 3)
- TMEM278 (transmembrane protein 278)
- GMCL1 (germ cell-less 1, spermatogenesis associated)
- YIPF4 (Yip1 domain family member 4)
- CD9 (CD9 molecule)
- NOS1 (nitric oxide synthase 1)
- REEP6 (receptor accessory protein 6)
- GPR153 (G protein-coupled receptor 153)
- SUMO4 (small ubiquitin like modifier 4)
- MYT1 (myelin transcription factor 1)
- DXO (decapping exoribonuclease)
- EIF1 (eukaryotic translation initiation factor 1)
- PDCD7 (programmed cell death 7)
- UTP15 (UTP15 small subunit processome component)
- GPX4 (glutathione peroxidase 4)
- LIN54 (lin-54 DREAM MuvB core complex component)
- NDST3 (N-deacetylase and N-sulfotransferase 3)
- TALDO1 (transaldolase 1)
- IFI30 (IFI30 lysosomal thiol reductase)
- IRF1 (interferon regulatory factor 1)
- RAB30 (RAB30, member RAS oncogene family)
- UIMC1 (ubiquitin interaction motif containing 1)
- PSMD3 (proteasome 26S subunit, non-ATPase 3)
- MIS18BP1 (MIS18 binding protein 1)
- NDUFS7 (NADH:ubiquinone oxidoreductase core subunit S7)
